Set: CPC006 A673 6H-BRD-K25737009-40.0
Species: Homo sapiens
Database: Enrichr library LINCS L1000 Chem Pert
Set type: genes differentially expressed after treatment with a drug or compound
Resource: https://clue.io/

Up-regulated or higher (143):
IMPDH1 RIMS2 RNASEH2A TRIM13 UBQLN2 SLC38A6 C11orf71 CYB561 HNF4G SPPL2B HLTF REG1CP CACNG5 ARHGAP35 ARID5B CALU COQ8A TUBB6 NIPSNAP1 PLXDC1 P2RY13 AP2S1 MELK ARPC2 AURKA
FBXL12 SMC1A CARMIL1 TAX1BP1 ADCY2 PLXNB1 ADH5 RPL31 CDHR1 CCL25 ERAP1 PPCDC CYLD EDA ANK1 MVB12B PLP1 PSMA2 KRT31 CD4 PODXL CDH3 CTF1 GAPDH LPAL2
NMT1 PPP1R14B ZNF79 SLC29A1 PYGL EN1 BAP1 ASMTL HDC RFX1 SRPK3 DPYSL3 L1CAM SLC3A2 DLEC1 TCP10L3 GLP2R CRBN KCNK5 NPRL3 BTBD2 IFNA2 HEMK1 ZWILCH KIRREL1
JPT2 DTNA MOG SQLE COPZ1 HAVCR1 CCKAR CACNG4 ADRA1A TCF7 APOE C5 C2CD5 PLS3 DNAAF2 MAP2K3 DGCR11 ARHGAP33 VEGFA ARHGAP25 PKP3 NABP1 ZNHIT6 ERLIN1 ERVMER34-1
RFPL2 OGT ATP2B2 GJB3 CD44 ZNHIT2 ARID4B GYS1 KCNJ12 EZH1 KBTBD2 ZNF783 CROCC OXA1L MNAT1 GDI2 UBE2C LAP3 ITPR1 HSD17B11 ASB4 PRCP FBXO9 SLC30A10 BNC2
HOMER2 SPINK2 PCDH7 UTP14A EPOR ASGR1 CEP76 DICER1 ESR1 BBS4 HFE NUP214 CCND1 FOXC2 HLF PLSCR2 AASS ATP2C1

Down-regulated or lower (36):
ACOT7 ADCY9 ADGRB3 AGGF1 AJAP1 APBB2 AVEN BAD BPIFA1 CALM1 CDC25B CHL1 CPNE6 CTSD DAG1 DECR2 DNPH1 DOC2B DOT1L DPY19L2P2 EGFR ELAVL1 FAS GATA2 GGA1
GP2 ID4 ISG20L2 LHX1 LILRB3 MFNG OAZ2 PRUNE1 PTGS2 PTK2 TCF12
